Organism: Mus musculus
Source: Enrichr library RummaGEO DrugPerturbations 2025
Set type: genes differentially expressed after treatment with a drug or compound
Resource: https://rummageo.com/

Up-regulated or higher (808):
Col6a2 Adamts5 Laptm5 Osbpl9 Stk39 Lat2 Fgr Ncapg Loxl1 Fbln5 Gnat2 Snx5 Dop1b Myo5b Ypel4 Lgals3 Sack1b Marchf1 Ier5 Mrpl54 Lacc1 Cfap54 Hs6st2 Ereg Pkhd1
Olfml3 Mlst8 Nudt13 Alk Neurl3 Tmem106a Adarb1 Ska3 Ect2 Cidec Palb2 Ly86 Zfp322a Cyp1b1 Iqsec1 Xrcc5 Cd151 Clec12a Pxylp1 Ifi30 Gpnmb Cc2d1b Micu2 Ncapd2 Sh3pxd2b
Rnf32 Rsu1 Mtmr11 Kif11 Pde4a Alas1 Cd244a Tgfb2 Serpinb2 Shc2 Gabra3 Gpr88 Fabp2 Fbln7 Slc17a4 Pax8 Agap1 Adgrv1 Fam111a Dpt Zfp641 Smoc2 Thsd7a Efemp2 Pepd
Sh3gl2 Fitm1 Lpl Enc1 Anp32e Fam241b Runx2 S100a11 Dusp14 Urb1 Sting1 Ndc80 Cep78 Myof C1qtnf2 Asf1b Galnt10 Tmprss4 Hnmt Rmdn3 Synm Birc5 Limk1 Klc3 Ulbp1
Nid1 Lpar1 Dipk2a Tmem71 Slc39a4 Vcam1 Cpt1c Morn2 Ly9 Dck Spa17 Rps6ka4 Dock11 Cdc25c Gatd1 Iqgap3 Lama2 Syk Zmat1 Pold4 Ttk Srgap2 Cryl1 Wdr1 Fez2
Slc7a6 Hsd17b6 Pwwp2b Slc10a2 Anxa5 Kbtbd11 Ikbip Ptpro Cpxm1 Fyb2 Nr1i2 Stmn1 Alpl Tcea3 Endod1 Elovl7 Col14a1 Wdhd1 Atp8b3 Fblim1 Polr2l Plscr2 Amz1 Kif23 Insl6
Gpr137b Pbk Tnip1 Btbd8 Smpd3 Vps36 Sowahc Tead1 Ptprc Rmi2 Ccpg1 Tmem237 Plce1 Rab39b Hmmr Wdsub1 Omd Actg1 Homer3 Sccpdh Osbpl5 Pgghg Ccdc34 Clec7a Prkab2
Mcm2 Cdca8 Arhgef39 Atp8b2 Ablim1 Suclg1 Tacstd2 Bbs5 Astn1 Abcb1b Cchcr1 Stx7 Kdelr3 Adam11 Il10ra Chrm1 Slc22a3 Tceanc Swap70 Gngt2 C1qb Asrgl1 Anxa1 Bex4 Rdh10
Gpr37l1 Ap1ar Lpxn Neurl1b Flrt2 Spc24 Ccr2 Themis S100a10 Ckap2l Tm4sf4 Fam229a Lrtm2 Plek Incenp Ift88 Hk2 Melk Dock2 Fndc10 Mmp8 Coq7 Plpp5 Tbc1d19 Rnf135
Arpc5 Plod2 Cdk1 Slc52a2 Aspm Mmp12 Mme Gpx7 Dglucy Adamts15 Cep192 Ephx1 Wdpcp Rgma Fancd2 Niban1 Spink1 Gpx1 Axl Ccdc80 Rasgrp2 Fkbp1a Col3a1 Scube1 Adamtsl1 Chd1l
Armcx4 Tm6sf1 Cilp2 Folh1 Jpt1 Krt18 Adamts4 Slc22a4 Selenof Hsd17b11 Entpd2 Mad2l1 Twf2 Cd48 Chd9 Pgm1 Arl15 Fmo5 Tmtc4 Stk10 Them6 Marveld1 Unc5b Slc5a9 Rarres2
Clspn Wdr54 Gpr35 Cyth4 Tmem268 Rhoh Elmo1 Zbtb4 Cd8a Mylk Tusc3 Kifc3 C1qa Cd36 Olfm3 Tmem45a Mcm3 Mmp2 Epb41l1 Ccnb1 Mpp1 Tspan4 Glt8d1 Mtnr1a Morc3
Tifab Arhgef7 Atp8a1 Pdlim1 C3ar1 Wnt5a Rexo5 Knl1 Hmgn2 Agbl3 Akr1e1 Ccna2 Sh2d4a Fndc9 Slc25a37 Spire1 Elovl1 Lims1 Knstrn FCGR1A Ercc6l Apoc2 Myadm Pfkfb3 Plk4
Mybl1 Cdc42se1 Rras2 Fmod Galk1 Lyplal1 Lig1 Pkm Crim1 Arhgap19 Nphp1 Tpx2 Pls1 Lrguk Cmya5 Adgre1 Scn7a Cd83 Fignl1 Depdc1b Ncf2 Pde1a Cmas Diaph3 Iqgap1
Steap4 ZNF449 Rad18 Fam81a Ms4a4a Col6a1 Dync2li1 Tyrobp Fam241a Cd300a Kif2c Ipo5 Ube2c Top2a Soat1 Cp Rtl6 Myo1c Plekho1 Anxa6 Eda Fry C1qc Tmem177 Mms22l
Tlr7 Fanci Piezo1 Man2b2 Tpd52 Entpd5 Otulinl Sptlc2 Mfge8 Wwtr1 Pole Cfap161 Kif14 Lrp11 Pask Fgfr1 Trim13 Cdkn2c Ctsg Foxm1 Dlgap5 Slc8a1 Aurkb Ddah1 Spmip3
Cdc20 Specc1 Dmpk Tlr1 Slc12a4 Vopp1 Spi1 Acyp2 Mettl15 Samd9l Tafa5 Spint2 Arhgef9 Ppm1h Dynll1 Scoc Zfp518b Tgfbr2 Prg4 Chaf1a Tns3 Ckap2 Trem2 Areg Krt8
Plekha7 Cdca7l Skp2 Adap1 Tlr8 Aurka Abcg5 Ap3m2 Pgm3 Hes7 Duox1 Gcnt1 Ppfia4 Gng12 Myh9 Klrb1 Gpr65 Poglut3 Sema5b Nckap1l Hnrnpc Fam98b Hspa4l Troap Rgs2
Kntc1 Pik3r5 Ly6d Pla2g7 Pi15 Alpk1 Pdgfa Thnsl1 Fbln2 Hsf2bp Mefv Cnn3 Ppl Slc13a5 Pla2g6 Ddo Itgax Eid2 Arl6ip5 Ncaph Ptafr H1f5 Epha1 Fam47e Uhrf1
Mas1 Ttc8 Bmp7 Cybb Cd33 Pik3cg Ubtd2 Rcan1 Pus7l Dab2ip Ccne2 Plscr4 Pcsk6 Tcim Krt23 Ctss Serpine3 Ap1s1 Ttc39a Sfi1 Spata20 Cd84 Mki67 Snn Xylt1
Lmo7 Atxn10 Cidea Srl Hmgb3 Pdcd1 Ift56 Cdca3 Ccdc120 Cd72 Patj Serpinh1 Ctnnd2 Spag5 Tnfsf15 Tacc3 Rad54b Ddias Gramd1b Limch1 Col12a1 Rap2b Setbp1 Hexb Usp43
Napsa Kctd12 Cd53 Ctnna1 Cpeb1 Ccdc3 Chek1 Tmem43 Ms4a7 Cthrc1 Cfl1 Osgin2 Lhx6 Evi2a Lox Ihh Adss2 Ace Ntrk2 Clptm1l Stambpl1 Hspb1 Cdc6 Myh7b Ift122
Tsku Racgap1 Plpp2 P2ry12 Sptan1 Abca9 Gpr31 Shcbp1 Ctsk Tnfaip8 Insyn1 Fgfr2 Arhgap18 Gpr176 Iqcc Btc Rad51ap1 Gal3st4 Cmtm7 Odc1 Ncf1 Col5a2 Slc37a2 Vxn Lig4
Cast Tnfrsf19 Ehd4 Gpr82 Cep89 Ripor2 Fhl2 Filip1l Fgd3 Trim37 Rundc3b Hpf1 Myo1f Rwdd3 Ccnd1 Pak1 Trim59 Fam181a Tnc Cebpd Kifap3 Nup107 Havcr2 Steap3 E2f1
Bin2 Sulf1 Entpd1 Capns1 Mcrs1 Col15a1 Cdkn3 Cyb561 Siva1 Myh10 Tmem98 Evc Fstl1 Vcl Tinag Prc1 Traf1 Nrg1 Col6a3 Tmem119 Fcer1g Ntpcr Pyroxd2 Ywhah Treh
Tmem139 Sirpa Arhgap11a Usp11 Mogat1 Ppt1 Tgfb3 Sash3 Slc41a1 Cysltr1 Adss1 Cxcr4 Clec5a Cenpe Sptbn1 Ccnb2 Ctps1 Camk2b Mthfd1l Myl12b Lgmn Smc2 Gltp Prelid2 Tmsb4x
Foxl1 Anxa2 Lum Gpr39 Spats2l Glyctk Gmcl1 Gprasp3 Abcc3 Mpp7 Plgrkt Cd101 Svep1 Prdm1 B4galt5 Plk1 Cadm1 Strada Itih5 Atp9a Nans Bub1 Sass6 Fabp4 Vav1
Mbd4 pc Dnah1 Il1r1 Col1a1 Sema3b Tubb6 Clpb Exo1 Tmem141 Sulf2 Rspo2 Sec61b Plekhn1 Zwilch Acot9 Ost4 Tctn2 Arpc2 Cx3cr1 Rnf145 RHCE Nampt Pgr Gabrb3
Igsf10 Ccdc88a Gnai1 Mmp24 Ifngr1 Fam180a Rbm24 Pdlim2 Frem1 Frzb Ajuba Frk Emp1 Gabre Fam107b Lztfl1 Aldh1a3 Lyrm2 Chchd6 Fhad1 Tax1bp3 Pax2 Pclaf Tdp1 Nipa1
Donson Trak2 Cd300lb Mcm4 Clxn Mcm5 Osbpl3 Fam131a Cdca2 Cenpf Stradb Sh3gl1 Scamp5 Gclm Ggta1 Bcl2l1 Nudt18 Tpk1 Polq Arhgef16 Per2 Abcg1 Spef2 Oip5 Gzmk
Cdcp1 Pld3 Itgb2 Snx20 Ccn5 Nfya Arhgap22 Vcan Cd68 Slc25a27 Ccdc107 G2e3 Meltf Mcm6 Rin2 Scn9a Zfp536 Otud1 Slc18a1 Macc1 Sdcbp Bex2 Cd44 Arhgap30 Spdl1
Dtl Slc51b Tpm2 Psmd8 Hck Usp20 Igsf6 Cd52 Col1a2 Tifa Anln Phf21b Stap2 Cdc42se2 Kirrel1 Phkb Rbl1 C5ar1 Nuf2 Slc25a10 Capn1 Csf2rb Eogt Tmc6 Tchp
Hacd4 Snrpn Ncf4 Atp6v0e2 Sla Cdh6 Plxdc2

Down-regulated or lower (641):
Cyp8b1 Tbc1d9b Fam20a Tom1 Pgcka1 Akr7a5 Usp32 Arsg 2900026A02Rik Cbfa2t2 Fbxo21 Mtx1 Hsd3b7 Trib1 Eif4ebp2 Inpp5b Polg Nit2 Fam117b Proc Cela1 Agfg2 Kdm3a Sirt3 Snx30
Lsm12 Atf6 Fbxo32 Pttg1 Camk1d Faah Porcn Lss Chic1 Gcfc2 Cldn5 Mapda Shoc2 Rdx Fras1 Disp2 Ppp4r3a Stard4 Msmo1 Zc3h6 Ppp2r5a Slc37a3 Amfr Cebpa Hspb6
Nr1d1 Mreg Serpind1 Zfp654 Ticam1 Coq10a Maf1 Efna1 Kdg4 Kcmf1 Trp53i11 Tollip Mapkapk2 Tnik Pdcd4 Aifm3 Smim13 Rnf214 Sp1 Msrb1 Rhbdd3 Samd8 Garem1 Rabggtb Gsk3a
Snx21 Kcnk10 Fbxo9 Ctsh Naga Mllt10 Cyp51 Srebf2 Mn1 Slc29a1 Acad8 Lcmt2 Aldh8a1 Aspscr1 Apoc4 Utp14a Tnpo2 Smap2 Gaa Zfp512b Pglyrp2 Pde6h Nr2c2 Rcl1 Pqbp1
Sdc2 Mnt Rel Pdzk1 Psmd9 Eif4b Upf3b Rab7 Zcchc24 Nrn1 Slc17a1 Kif1c Sil1 Poldip2 Nr5a2 Foxo4 Pum2 Smad6 Mon2 Ubn1 Als2 Tedc2 Keap1 Ppip5k2 Nrg3
Crip2 Nfatc3 Cdo1 Otulin Dact2 Avpr1a Bmp6 Sos1 Rbm33 Xiap Tmem183a Ehd3 Zfyve26 Lpin1 Elovl2 Tsc22d2 Mtmr3 Tcf7l1 Dazap2 Mbl2 Slc25a46 Leap2 Ube2i Zfp385b Agt
Chmp7 Retreg3 Wbp1l Cpeb2 Ecm1 Mocs2 Srsf5 Atp2b2 Slc10a1 Cables2 Ndfip1 Hao1 Itpkb Ppp6r3 Ap5s1 Gjb1 Rad23a Adnp2 Wdr81 Cntn1 Arfgap2 Stxbp5 Wdtc1 Tsc1 Slc20a2
Scap Pard3b Rsf1 Phactr4 Hmgcs2 Plg Slc66a2 Atg7 Enpp3 Nlrp12 Slc17a8 Ddx23 Raf1 Tspan31 Stab2 Bag4 Eea1 Tab2 Masp1 Sall2 Slc66a1 Psmb1 Atf5 Sars1 Retsat
Rcbtb1 St7l Dpp9 Prkaca Rec8 Lmbrd2 Skic3 Dhcr7 Clcc1 St6gal1 Cdk2 Gnal Chchd10 Ebp Tomm70a Emc7 Xrcc1 F7 Itih1 Acvr2a S100pbp Arih2 Znrf1 Cxcl13 Pop5
Oaf Zbtb39 Srgap3 Setdb2 Smoc1 Ppp1r2 Atg2a Dcaf10 Ppt2 Gtf2ird1 Bmp1 Zfp106 Cfap68 Twnk Hsbp1l1 Nrp2 Gjb2 Acbd5 Vps4a Pogk Atg2b Topors Endog Med1 Ttr
Itprid2 Ing2 Nr1h4 Nxpe2 Fn3k Sik3 Neurl1a Klkb1 Hipk1 N4bp2l1 Cabyr Ell2 Maf Eif4g2 Hectd1 Thrap3 Ndufb10 F10 Setd1b Abhd17c Hsd11b1 Cd1d1 Ndst1 Slc26a4 Tlk1
Zbtb43 Gpc4 Arhgef10l Tent5a Sertad2 Galc Atf1 Rnf144a C2cd2l Pole4 Aup1 Id2 Vwce Fbxl20 Glce Klf12 Rnf128 Grpel1 Jade1 Actr8 Pltp Stag2 Lrrc3 Kidins220 Alkbh5
Pithd1 Iqgap2 Chp1 Klhdc8a Lgr4 Ubxn7 Map7 Tm7sf2 Naa16 Serpinf1 Cd164 Iba57 Gckr Slc49a4 Gnmt Kcnb1 Csrnp1 Psmd3 Cept1 Map2k5 Cwf19l1 Gcat Cald1 Wdr91 Bmp2
Micos13 Yars1 Bckdha Oaz1 Cfap20 Klhl2 Aldoc Hgfac Plekhg5 Necap1 Dpy19l1 Pxmp4 Hacl1 Ca1 Tmprss6 Hbs1l Dcaf8 Socs6 Cyp4b1 Ulk1 Fdps Dcaf1 Btd Foxn3 Dmac2
Ubac2 Pon1 Med12l Mfsd2b Zfand2b Usp3 Rps2 Ankrd52 ZNF358 Apcs Pde2a Kansl3 Gypc Pard3 Jmy Helz Bace1 Ikbkg Mvk Ddi2 Atp5mf Inpp4a Gapvd1 Dhcr24 Lsm14b
Epas1 Spast Mcat Fbxo38 Pnrc1 Cldn14 Hsd17b10 Cnppd1 Lamp2 Fgg Cpne5 Eef2 Aqp1 C1rl Ctsf Apoh Prlr Fetub Fam234b Pink1 Wdfy3 Adra1b C2cd2 Sqle Brd3
Taok3 Fgb Angptl3 Phf3 Pter Psma5 Scly Mybpc1 Sod1 Sdr9c7 Tnfaip8l1 Xylb Itpr2 Phlpp1 Cyb5rl Stk16 Pdpk1 Vtn Lhpp Paqr9 Dis3l2 Klf11 Arl4a Cecr2 Id4
Exoc3l2 Dna2 Erbb3 Ggnbp2 Kdr Pcdh1 Plpp1 Zfpm1 Slc38a2 Pipox ZNF707 Fam168b Ascc3 Irf6 Msi2 Scnn1a Etfdh Phb2 Wac Flcn Thap7 Bcl2l2 Lrpap1 Iah1 Cpeb4
Tardbp Gpbar1 Hmgcs1 Kat14 Atf2 Wdr26 Zfhx3 Dhx36 Anp32a Axin1 Clock Ctsa Tmem254 Klb Tmem131l Cldn2 Trappc8 Atg4b Slc22a15 Ei24 Pmepa1 Fga Herpud2 Mia3 Prr16
Cdh2 Zkscan1 Mavs Pcdha6 Pla2g12a Nrbp2 Kynu Extl1 Bcat2 Acap2 Acp3 Atg101 Atp13a3 Eva1a Vps11 Afm Klf10 Mbtd1 Arhgef11 Dnajc25 Cmtm8 Cant1 Agxt Cpne1 Wrnip1
B4galnt1 Hdc Grb14 Tst Akap1 Tox4 Shmt1 Atrn Pfkm Txndc15 Nsdhl Ca3 Tmem243 Serpinf2 Sf1 Fbxo8 Ppp2r1b Pmf1 Eif5 Slc2a8 Zfand3 Susd4 Fdft1 Pde8a Gtf2ird2
Kdm6b Ubxn1 Uqcr11 Dennd1a Smc5 Ecpas Mcfd2 Golga2 Nr2c1 Nadk2 Hsd17b7 Dyrk2 Slf2 Ric3 Rcor3 Pla1a Evi5 Mpst Rdh11 Sh3d19 Tmem234 Hpd Fech Arhgap42 Cpn1
Col18a1 Apom Llgl2 Yy1 Ube2r2 Gfra1 Tmx4 Nqo2 Mef2d Sytl1 Prxl2c Oxa1l Slc7a6os Hoga1 Ptbp1 Fam98c Lats1 Serpinc1 Fam120a R3hdm2 Ppp6r2 Fam43a Baiap2l1 Eef1a1 Ptbp2
Gabpb2 Tcp11l2 Nectin1 Hnf4a Exosc5 Casd1 Ube2j2 Zranb1 Cimip3 Afmid Cyp2e1 Wdr45 Pex14 Rassf5 Fkbp8 Rad21 Cadm4 Fpgs Slc25a3 Agmat Nfx1 Sntb1 Fbxo17 Zfhx4 Plekhg3
St3gal3 Slco2a1 Dgat2 Trpc7 Acsl1 Elp4 ZNF180 Adcy5 Kcnn2 Dcaf7 Enpep Apoa2 Eif3a Ssbp3 Dync1h1 Rpl3 Dmgdh Aldh16a1 Avl9 Hlcs Zhx3 Idi1 Hagh Ggact Smad4
Tpst1 Glp2r Adra2c Cyp46a1 Slc30a10 ZNF804B Mief1 Ahcyl1 Dlgap1 Dennd4a Gclc Robo4 Kat2b Gabarapl1 Cggbp1 Gnl3

Gene set: GSE129389 0 V 7 TROPIFEXOR MOUSE
Study: GSE129389
